Organism: Mus musculus
Source: Enrichr library HDSigDB Mouse 2021
Set type: gene signatures collected for Huntington's disease research
Resource: https://www.hdinhd.org/

Genes (148):
- Cdk6 (cyclin dependent kinase 6)
- Myo1e (myosin IE)
- Synrg (synergin, gamma)
- Hadhb (hydroxyacyl-CoA dehydrogenase trifunctional multienzyme complex subunit beta)
- Lrrc8c (leucine rich repeat containing 8 family, member C)
- Far1 (fatty acyl CoA reductase 1)
- Prox1 (prospero homeobox 1)
- Nr2f2 (nuclear receptor subfamily 2, group F, member 2)
- Atoh1 (atonal bHLH transcription factor 1)
- Mtrf1 (mitochondrial translational release factor 1)
- Cd44 (CD44 antigen)
- Cdadc1 (cytidine and dCMP deaminase domain containing 1)
- Pdxdc1 (pyridoxal-dependent decarboxylase domain containing 1)
- Hgfac (hepatocyte growth factor activator)
- Morc3 (microrchidia 3)
- Trmt5 (TRM5 tRNA methyltransferase 5)
- Pole2 (polymerase (DNA directed), epsilon 2 (p59 subunit))
- Plagl1 (pleiomorphic adenoma gene-like 1)
- Rap2a (RAS related protein 2a)
- Wif1 (Wnt inhibitory factor 1)
- Tmem207 (transmembrane protein 207)
- St18 (suppression of tumorigenicity 18)
- Fgfbp3 (fibroblast growth factor binding protein 3)
- Efcc1 (EF hand and coiled-coil domain containing 1)
- Kif11 (kinesin family member 11)
- Thbs4 (thrombospondin 4)
- Tab2 (TGF-beta activated kinase 1/MAP3K7 binding protein 2)
- Agpat4 (1-acylglycerol-3-phosphate O-acyltransferase 4)
- Nid1 (nidogen 1)
- Neil3 (nei like 3 (E. coli))
- Srp72 (signal recognition particle 72)
- Tubb4a (tubulin, beta 4A class IVA)
- Pnisr (PNN interacting serine/arginine-rich)
- Lsm1 (LSM1 homolog, mRNA degradation associated)
- Tmed10 (transmembrane p24 trafficking protein 10)
- Nfatc2ip (nuclear factor of activated T cells, cytoplasmic, calcineurin dependent 2 interacting protein)
- Cic (capicua transcriptional repressor)
- Olig1 (oligodendrocyte transcription factor 1)
- Nrip1 (nuclear receptor interacting protein 1)
- Nme7 (NME/NM23 family member 7)
- Tshz1 (teashirt zinc finger family member 1)
- Pde1c (phosphodiesterase 1C)
- Arhgap24 (Rho GTPase activating protein 24)
- Tns3 (tensin 3)
- Farp1 (FERM, ARH/RhoGEF and pleckstrin domain protein 1)
- Ndufb6 (NADH:ubiquinone oxidoreductase subunit B6)
- Asf1a (anti-silencing function 1A histone chaperone)
- Abce1 (ATP-binding cassette, sub-family E member 1)
- Lrpprc (leucine-rich PPR-motif containing)
- Opalin (oligodendrocytic myelin paranodal and inner loop protein)
- Dock6 (dedicator of cytokinesis 6)
- Sema5a (sema domain, seven thrombospondin repeats (type 1 and type 1-like), transmembrane domain (TM) and short cytoplasmic domain, (semaphorin) 5A)
- Trim32 (tripartite motif-containing 32)
- Aldh1l1 (aldehyde dehydrogenase 1 family, member L1)
- Nudt2 (nudix hydrolase 2)
- Syt9 (synaptotagmin IX)
- Kif16b (kinesin family member 16B)
- Kdelr1 (KDEL (Lys-Asp-Glu-Leu) endoplasmic reticulum protein retention receptor 1)
- Adam10 (a disintegrin and metallopeptidase domain 10)
- Dst (dystonin)
- Hlcs (holocarboxylase synthetase (biotin- [propriony-Coenzyme A-carboxylase (ATP-hydrolysing)] ligase))
- Cpa5 (carboxypeptidase A5)
- Cntn3 (contactin 3)
- Rbm22 (RNA binding motif protein 22)
- Nsmce4a (NSE4 homolog A, SMC5-SMC6 complex component)
- Rnf135 (ring finger protein 135)
- Slco1c1 (solute carrier organic anion transporter family, member 1c1)
- Scnn1a (sodium channel, nonvoltage-gated 1 alpha)
- Pde4a (phosphodiesterase 4A, cAMP specific)
- Foxj2 (forkhead box J2)
- Sack1b (scaffolding CK1 anchoring protein B)
- Gtf2h2 (general transcription factor II H, polypeptide 2)
- Jdp2 (Jun dimerization protein 2)
- B3galt5 (UDP-Gal:betaGlcNAc beta 1,3-galactosyltransferase, polypeptide 5)
- Ppp2r5e (protein phosphatase 2, regulatory subunit B', epsilon)
- Tbc1d23 (TBC1 domain family, member 23)
- Ypel2 (yippee like 2)
- Pls1 (plastin 1 (I-isoform))
- Fmnl2 (formin-like 2)
- Tiam1 (T cell lymphoma invasion and metastasis 1)
- Map2k4 (mitogen-activated protein kinase kinase 4)
- Fyttd1 (forty-two-three domain containing 1)
- Foxd1 (forkhead box D1)
- Nfia (nuclear factor I/A)
- Smad1 (SMAD family member 1)
- Mir218-2 (microRNA 218-2)
- Flnc (filamin C, gamma)
- Lingo2 (leucine rich repeat and Ig domain containing 2)
- Fshr (follicle stimulating hormone receptor)
- Dip2a (disco interacting protein 2 homolog A)
- Shisa2 (shisa family member 2)
- Dscaml1 (DS cell adhesion molecule like 1)
- Rps6ka5 (ribosomal protein S6 kinase A5)
- Zc3h12c (zinc finger CCCH type containing 12C)
- Nbl1 (NBL1, DAN family BMP antagonist)
- Sema6a (sema domain, transmembrane domain (TM), and cytoplasmic domain, (semaphorin) 6A)
- Pcp4 (Purkinje cell protein 4)
- Rffl (ring finger and FYVE like domain containing protein)
- Fgf7 (fibroblast growth factor 7)
- Ippk (inositol 1,3,4,5,6-pentakisphosphate 2-kinase)
- Mir190a (microRNA 190a)
- Fgfr2 (fibroblast growth factor receptor 2)
- Pde4d (phosphodiesterase 4D, cAMP specific)
- Tenm4 (teneurin transmembrane protein 4)
- Lifr (LIF receptor alpha)
- Hivep3 (human immunodeficiency virus type I enhancer binding protein 3)
- Itih5 (inter-alpha-trypsin inhibitor, heavy chain 5)
- Pla2g4a (phospholipase A2, group IVA (cytosolic, calcium-dependent))
- Pdgfrl (platelet-derived growth factor receptor-like)
- Syn3 (synapsin III)
- Gipc1 (GIPC PDZ domain containing family, member 1)
- Urm1 (ubiquitin related modifier 1)
- Grik2 (glutamate receptor, ionotropic, kainate 2 (beta 2))
- Lrrtm1 (leucine rich repeat transmembrane neuronal 1)
- Med27 (mediator complex subunit 27)
- Med16 (mediator complex subunit 16)
- Nt5dc1 (5'-nucleotidase domain containing 1)
- Rcc1 (regulator of chromosome condensation 1)
- Osgin2 (oxidative stress induced growth inhibitor family member 2)
- Faah (fatty acid amide hydrolase)
- Rassf8 (Ras association (RalGDS/AF-6) domain family (N-terminal) member 8)
- Tnrc6b (trinucleotide repeat containing 6b)
- Hcn2 (hyperpolarization-activated, cyclic nucleotide-gated K+ 2)
- Ccdc88a (coiled coil domain containing 88A)
- Stx18 (syntaxin 18)
- Nnmt (nicotinamide N-methyltransferase)
- Mir3085 (microRNA 3085)
- Btc (betacellulin, epidermal growth factor family member)
- Smim5 (small integral membrane protein 5)
- Eda2r (ectodysplasin A2 receptor)
- Setbp1 (SET binding protein 1)
- Htra3 (HtrA serine peptidase 3)
- Arl15 (ADP-ribosylation factor-like 15)
- Pacsin1 (protein kinase C and casein kinase substrate in neurons 1)
- Tmem161b (transmembrane protein 161B)
- Cdca3 (cell division cycle associated 3)
- Npc1 (NPC intracellular cholesterol transporter 1)
- Fgd3 (FYVE, RhoGEF and PH domain containing 3)
- Pon1 (paraoxonase 1)
- Tufm (Tu translation elongation factor, mitochondrial)
- Padi2 (peptidyl arginine deiminase, type II)
- Mapre2 (microtubule-associated protein, RP/EB family, member 2)
- Aldh3b1 (aldehyde dehydrogenase 3 family, member B1)
- Smoc1 (SPARC related modular calcium binding 1)
- Trappc3 (trafficking protein particle complex 3)
- Rnf208 (ring finger protein 208)
- Epha10 (Eph receptor A10)
- Rhoj (ras homolog family member J)

Gene set: ChIP-seq For H3K27ac In HdhQ150 Vs WT Up GSE140117
Study: GSE140117
